Organism: Homo sapiens
Source: Enrichr library LINCS L1000 Chem Pert
Set type: genes differentially expressed after treatment with a drug or compound
Resource: https://clue.io/

Up-regulated or higher (23):
- ADA (adenosine deaminase)
- ADCY2 (adenylate cyclase 2)
- ADH5 (alcohol dehydrogenase 5 (class III), chi polypeptide)
- ANKRD12 (ankyrin repeat domain 12)
- APEH (acylaminoacyl-peptide hydrolase)
- ASRGL1 (asparaginase and isoaspartyl peptidase 1)
- C2CD5 (C2 calcium dependent domain containing 5)
- CCNC (cyclin C)
- CDC14A (cell division cycle 14A)
- CDHR1 (cadherin related family member 1)
- CEP97 (centrosomal protein 97)
- DNAJC6 (DnaJ heat shock protein family (Hsp40) member C6)
- EP300 (EP300 lysine acetyltransferase)
- FASTKD1 (FASTK mitochondrial RNA regulator 1)
- GRID2 (glutamate ionotropic receptor delta type subunit 2)
- IGF1R (insulin like growth factor 1 receptor)
- JUN (Jun proto-oncogene, AP-1 transcription factor subunit)
- MAIP1 (matrix AAA peptidase interacting protein 1)
- PTGDR (prostaglandin D2 receptor)
- SNCA (synuclein alpha)
- STUM (stum, mechanosensory transduction mediator homolog)
- STX1A (syntaxin 1A)
- TRIM13 (tripartite motif containing 13)

Down-regulated or lower (16):
- AURKA (aurora kinase A)
- SH3BP5 (SH3 domain binding protein 5)
- AIF1 (allograft inflammatory factor 1)
- CD84 (CD84 molecule)
- COL8A1 (collagen type VIII alpha 1 chain)
- MAP3K12 (mitogen-activated protein kinase kinase kinase 12)
- GOSR2 (golgi SNAP receptor complex member 2)
- EHMT1 (euchromatic histone lysine methyltransferase 1)
- CCL5 (C-C motif chemokine ligand 5)
- EN1 (engrailed homeobox 1)
- NPM3 (nucleophosmin/nucleoplasmin 3)
- ADCY2 (adenylate cyclase 2)
- AHCYL2 (adenosylhomocysteinase like 2)
- ARHGAP35 (Rho GTPase activating protein 35)
- KPNA6 (karyopherin subunit alpha 6)
- DHRS2 (dehydrogenase/reductase 2)

Set: CPC014 HT29 6H-s1018-10.0
